Organism: Homo sapiens
Source: Enrichr library RummaGEO DrugPerturbations 2025
Set type: genes differentially expressed after treatment with a drug or compound
Resource: https://rummageo.com/

Up-regulated or higher (25):
S100A7A, TRIL, IER3, ALDH1A3, TSC1, S100A12, SBNO2, EHF, NFKBIZ, SPRR2D, ZC3H12A, SLC39A14, SPRR2A, MSANTD3-TMEFF1, RPS6KA2, GPT2, STC2, CHAC1, PDZK1IP1, IL36G, ARHGEF37, RHCG, HSPD1, CA12, SERPINB4

Down-regulated or lower (11):
GPRC5A, MC2R, NPIPA8, ONECUT1, OR2A42, PKP2, SOX9, TGFBR2, TRAPPC1, UGT1A10, ZYX

Gene set: GSE217552 3 V 1 FISETIN HUMAN
Study: GSE217552
